Gene list: CPC014 HT29 6H-v2264-10.0
Species: Homo sapiens
Database: Enrichr library LINCS L1000 Chem Pert
Set type: genes differentially expressed after treatment with a drug or compound
Resource: https://clue.io/

Up-regulated or higher (88):
APBB1, JPT2, AKR1B1, CBFA2T2, HLF, BIN1, P4HTM, AP1M2, FDFT1, ACSF2, HNRNPAB, SH3BP5, DCAF6, CHD8, DCAF11, C1QB, FOXC2, HEMK1, ACTG1, HEBP1, ATP11A, AMDHD2, DTX2, GRAMD1B, TCERG1,
GAS2, C11orf71, XYLB, BAHCC1, CDC40, STUM, NFATC3, CENPS, NAXD, CYP4A11, CACNG4, DNASE1L1, TSC22D3, DKK3, LEPR, TAOK1, ANGPTL2, NOTCH1, ATG9A, FRMPD1, UBE2J1, POP4, ATP2B1, IFNW1, BATF,
BAP1, VAV3, EDEM3, SORBS3, ASXL2, DDX28, HLTF, ATP6V1C1, CLN8, CAPZA2, CAPN9, APOE, DSG2, ITPR1, RAC2, PNMA2, CCL18, LRRC14, CEP131, DNAI2, CA12, NUDT21, ATP5F1D, H3C11, HNF4G,
CEP72, CAPN10, EPS8L1, ST8SIA3, CTBP2, RBMX, C1QA, CACNG5, HOMER2, ARHGAP28, FGF5, CREB1, TCF12

Down-regulated or lower (28):
DKC1, PRR5, NOS3, HFE, NPRL2, MAPKAPK2, ABCC6, PLCB3, OXCT1, CPNE6, CCNC, GUF1, GPATCH8, COPB2, SNHG20, FBXO11, CH25H, SGF29, CASKIN2, CD6, AURKA, CGREF1, GFPT1, GAR1, CD209,
PROS1, GPAA1, DENR
